UBA3
Homo sapiens, Harmonizome dataset LINCS L1000 CMAP CRISPR Knockout Consensus Signatures

ubiquitin-like modifier activating enzyme 3. The modification of proteins with ubiquitin is an important cellular mechanism for targeting abnormal or short-lived proteins for degradation. Ubiquitination involves at least three classes of enzymes: ubiquitin-activating enzymes, or E1s, ubiquitin-conjugating enzymes, or E2s, and ubiquitin-protein ligases, or E3s. This gene encodes a member of the E1 ubiquitin-activating enzyme family. The encoded enzyme associates with AppBp1, an amyloid beta precursor protein binding protein, to form a heterodimer, and then the enzyme complex activates NEDD8, a ubiquitin-like protein, which regulates cell division, signaling and embryogenesis. Multiple alternatively spliced transcript variants encoding distinct isoforms have been found for this gene. [provided by RefSeq, Jul 2008] (NCBI Entrez Gene Database, 9039)

Link: https://ncbi.nlm.nih.gov/gene/9039
Set type: gene perturbation
Association: gene-gene associations by differential expression of gene A following perturbation of gene B
Measurement: gene expression by L1000 assay

Increased expression (250):
RPS4Y1, EIF1AY, KDM5D, IFI6, IFI27, DDX3Y, CTSH, CD99, PAK1, TGFBI, CASP2, S100A8, CXCL8, RTN2, MEF2C, GJA1, MX1, HMGCS1, RNASE1, MAF, USP9Y, GUSBP3, IFI44L, ZNF589, TFF3,
NRCAM, TCTA, ADM, LAMP3, GATM, TSPAN8, SLC7A11, SCD5, PRAME, STXBP6, TNNT1, SERPINB9, MAP4K4, MMP1, IFIT3, IFIT1, EGR1, NPEPL1, CEACAM6, SCGB1D2, SFTPB, ACKR3, SERPINF1, LGALS1, MS4A4A,
CEACAM5, AKR1B10, HOPX, CXCL5, S100A10, LSM5, ANXA2P2, H2BC5, RNASE6, MMP10, C4BPA, S100A9, EIF5A, SGK1, PMP22, SFTPC, GRIA2, CST1, SLC7A5, HEY1, SELENOP, F13A1, CST3, USP18, AHNAK,
SOX4, AZGP1, RAPGEF2, TTN, SCGB2A2, ISG15, TTTY15, NCF2, COL5A2, GPC4, SFTPD, DST, ALCAM, HSPB1, CRK, TYROBP, TFPI, OPHN1, ANOS1, IL1RN, TNFSF10, AKAP12, ALDH3A1, PLEKHA5, SFTPA2,
LCP1, YBX3, JUNB, TNNC1, RSAD2, MX2, NUTF2, SPON2, OLFML2A, SCGB2A1, RSF1, PPID, IDS, DNAJC7, ALG8, DNAJA3, PLD3, ALDH3A2, HNRNPL, IRAG2, ITGA7, HPGD, SNX10, CNTN1, SLC47A1,
KLF4, LXN, MLPH, MKNK2, GOLGA8H, LRRC37A3, FOSB, LMO3, EPHX1, RCBTB2, PPP1R15A, CD36, NPIPB3, AHR, KLK10, PHLDA2, SERPINH1, SPTBN1, HLA-DRA, NID1, PPP3R1, TCTN2, ZNF652, GSTP1, CES1,
KRT6A, EEF1A2, CDC42SE1, BCL2A1, ARAP2, TMEM87A, KLF2, CHP1, CDK5R1, CD93, OAS3, GREM1, LGR5, EGR3, SEL1L3, ACLY, CRABP1, CSF1R, MYO1B, TMEM158, SSR3, NR1H2, OAS1, ARPC2, MAFB,
STAT6, SMYD3, HSPB8, CCNA2, BAMBI, TTC17, FHL1, PCSK5, RPL36, AMACR, KDM5A, CPM, AQP1, ACTA1, MYL1, PARP8, CD200, TRIM16, NUPR1, MDFIC, RHOBTB3, SERPING1, DACT1, AHNAK2, MPPED2,
OPN3, PHC3, SMPX, CCL20, TPBG, CD163, DCUN1D4, EZR, CXCL2, MAP2K6, HERC6, CAV1, PDZD2, XAF1, CCNA1, PRKY, ZBTB20, OAS2, FNDC3B, RAPSN, LAMB2, ACOT9, PEA15, CXCL1, MYO1C,
LRP4, AP2B1, ZNF426, ADAM19, RARRES2, ABHD4, GLRX, BST2, JCHAIN, EIF1, MARCHF3, SPINK2, TSC22D1, MBNL2, IRF9, RBBP5, HSD17B6, TNNI1, EPHA4, ECHDC2, COCH, SERPINB2, IFITM1, STARD13, SP110

Decreased expression (250):
XIC, PCNA, SMC1A, PRPF4, SIRT3, SFRP1, SORL1, HOXC6, CXCL12, TXNDC9, HOXC10, DNAJC12, L1CAM, IDH2, CRISP3, AMDHD2, SLC38A1, SNAP25, ANPEP, GCH1, CYFIP2, TMT1A, KIF2C, CRISPLD2, VTCN1,
MACIR, EFHD1, LTB, HBD, PDCD4, NDC80, CCNF, DHRS2, DEFA4, MYBL1, ACAT2, CCL5, DLK1, TMEM243, WIPI1, CHMP6, ALB, VPS72, ADCY1, MRTFB, ACVR1B, KIF1B, FGFR3, ADD3, FBLN5,
PBK, CYCS, GZMK, PFN2, PAEP, GOT1, MLF1, NSDHL, TACC2, MARCHF8, COL6A3, CHKB, VCAM1, PTPRCAP, OAT, MPC1, SNRPB, CD9, MLH1, COL9A2, PRKCZ, CHST12, POLR2D, ACADM, ANP32B,
FBN2, LAPTM4B, NFE2L2, IKZF1, GINS2, PLAAT4, CXCL9, NHERF1, TMEM106C, RPA3, THBS4, IL15, UBL4A, F5, BDH1, TMEM187, PLCB1, SHMT1, PHTF2, APMAP, PSRC1, BBOF1, MUC16, IL1R1, PITX3,
RAB40B, PTGES, STK10, PANK2, ESPL1, HYOU1, ID1, EIF1AX, CCNE2, ZNF423, CP, TNFAIP8, COMP, UAP1, AURKB, DLGAP5, COL9A3, IGFBP1, EPCAM, POLE, P3H4, TMEM135, CD8A, LTBP1, SPTSSA,
HOXC4, POGLUT2, TNFSF13B, NXT1, ATP2A3, SRPX, CPT1A, LYPD1, SYNE3, HMMR, KIF11, KDM6A, AK1, RMI1, PCSK1N, INA, AKTIP, KRT14, CEACAM8, CETN2, SCG5, FBP1, HADHB, XPNPEP1, KDELR3,
ALAS2, MAPKAPK5, HMGB3, DCLRE1C, ABCC4, SLC30A5, OGDHL, FOXC1, IFRD2, TYMS, PRB3, SOAT1, TBC1D16, SLC39A4, ATRN, GOLGA8A, SLC6A8, CYP1B1, E2F2, GTSE1, FAM171A1, CD3D, DAXX, ZNF185, SYCP2,
GIN1, GSTM3, CPS1, FOXG1, ARHGAP29, TARP, PDE10A, SPOCK2, SRM, SULF1, LDOC1, TMEM50B, TIMM17B, HLA-DQA1, KIF14, MSMB, PUDP, EEF1E1, PCLO, NCAPG, B4GALT5, SAP30, MAP3K3, FBXO5, MT1F,
CD2, TMX4, TESC, CEP55, UXS1, PTGER3, H2AZ2, SC5D, BICC1, MAOB, NADK, IL6ST, UBE2E3, ACSF2, INPP5A, PDGFRL, ARG2, VBP1, EXOSC4, NCAPD2, IRX5, CDH16, DLEU1, SOCS5, PERP,
PAMR1, PIK3CD, ECHS1, IFNG, ERLIN1, NASP, CYP27B1, LSM6, HLTF, UGP2, PRKAR2B, HIC2, OGFOD3, CASP10, PIP, CDS2, ITGBL1, STMN1, HTRA1, KIF20A, DHCR24, MPP1, SMC2, SLC35A3, NSL1
